Organism: Homo sapiens
Source: Enrichr library LINCS L1000 Chem Pert
Set type: genes differentially expressed after treatment with a drug or compound
Resource: https://clue.io/

Up-regulated or higher (41):
ACKR3 AMIGO2 ANKRD36B AOPEP BLNK C14orf132 CAV1 CCN2 CCNG2 CD44 CXCR4 ERBB3 FOXO4 GPNMB HECA HSPA2 KDM3A KIZ KLF4 LEF1 MT1F MT1G MT1H MT1HL1 MT1X
MTUS1 NAP1L1 NAV2 NBR1 NDRG1 NR4A2 PIK3IP1 RGS1 RGS10 SCUBE2 SERPINE1 SGK1 ST6GAL1 STXBP1 TBC1D9 TNFRSF21

Down-regulated or lower (16):
AGT, ALOX5, BAG2, CD58, CDC42, CXCL8, G0S2, ME1, NAMPT, PPIF, RAB5IF, SERPINA1, SLC16A3, SLPI, TCFL5, TUBA4A

Gene set: LJP005 MCF7 24H-buparlisib-0.12
